DSTYK
Homo sapiens, Enrichr library LINCS L1000 CRISPR KO Consensus Sigs

Set type: genes differentially expressed after knockdown, knockout, mutation or overexpression of the named gene
Resource: https://maayanlab.cloud/sigcom-lincs/#/Download

Up-regulated or higher (247):
AACS, ABCA1, ABCC1, ACKR3, ADAM9, ADAMDEC1, ADARB1, ADCY9, AGL, AGR2, ALDH1A3, ANKRD28, ARFGEF2, ARHGEF40, ARID4B, ARL6IP5, ASPH, ATP2A2, ATP8A1, ATXN1, AVL9, AXL, BEX1, BEX3, BICD2,
BIN2, BTBD3, CAB39, CADM1, CALD1, CAPN6, CASQ2, CCL19, CCL2, CCP110, CCR1, CD302, CDS1, CELF2, CEP170, CHD7, CHGB, CHKA, CHN2, CITED2, COL15A1, COL4A5, COL9A3, COTL1, CPD,
CPE, CRY1, CTNNAL1, CTSC, CTSH, CXCL1, CXCL13, DACH1, DCLK1, DDX3Y, DHDDS, DIO2, DLC1, DMD, DMXL2, DNAJB6, DPP8, DRAM1, DSC2, DST, DUSP10, DUSP3, DUSP5, EIF1AY, EML4,
ENTPD1, EPB41L3, EPB41L4B, EXPH5, FAM13A, FAM13B, FGF13, FNBP1, FNDC3B, FOXF1, FXYD3, FYB1, GABRE, GALNT12, GALNT7, GDE1, GNAQ, GNAS, GNE, GNG11, GOLM1, GSN, HACD3, HDGFL3, HEBP1,
HECA, HHEX, HK2, HNMT, HOXA10, HSD17B6, HSPB8, IKBKE, IL32, IL6ST, INPP5A, IRAK3, IRS1, ITPRID2, JARID2, KBTBD11, KCNJ2, KCNS3, KCTD14, KDM5D, KIF14, KIF1B, KIF5B, KLHL23, LGR4,
LIMCH1, LMO2, LMO3, LRIG1, LRP8, LSM5, LYST, LYZ, MAF, MAN2A1, MAP7, MAPK6, MARCKS, MDFIC, ME2, MET, MGLL, MGP, MID1, MLLT3, MTCL1, MTUS1, MYO1B, NACC2, NAV2,
NBEA, NELL2, NFE2L3, NFIB, NNT, NPTX1, NRCAM, NREP, NSG2, OCA2, OLFM1, PAX6, PCLAF, PCNA, PCP4, PCSK6, PDE3B, PDE8A, PGBD5, PHACTR2, PHF10, PKIA, PLCB4, PLK2, PLOD2,
PNISR, POSTN, PPARG, PPM1H, PRKCB, PSMD10, PTCH1, PTGER4, PTPRD, PTPRN2, QKI, RAD23B, RAI14, RBPMS, RELN, REV3L, RFX5, RHOBTB3, RIN2, RPS4Y1, RPS6KA5, RRS1, RTL8C, RTN2, S100A10,
SCARB2, SCD5, SCYL2, SDC2, SFRP1, SH3BP4, SHTN1, SLC24A3, SLC25A13, SLC25A46, SLC27A2, SLC2A10, SNAP25, SORD, SPATS2L, SPEN, SPOCK1, SPR, STC1, STK39, SV2B, SVIL, SYNJ1, SYNJ2, TACSTD2,
TBC1D8, TBC1D9B, TBX3, TCIM, TENT5A, TFF3, TGFBI, TGM2, TMED3, TNC, TOB1, TOX3, TPD52, TTN, TYMS, UNC13B, USP48, WAC, ZBTB18, ZCCHC2, ZMIZ1, ZMYND11

Down-regulated or lower (246):
ABCG2, ADD3, ADGRG2, ADH1B, ADIRF, AEBP1, AHNAK2, AHSP, AKAP12, ALAS2, ALB, ALCAM, ALDH5A1, AMZ2, APOA1, APOBEC3G, AQP1, ARC, AREG, ASCC2, ATP6V1B1, BAMBI, BBOX1, BCHE, BCL2L1,
BCR, BGN, BLNK, BLVRB, BPHL, C3, CA12, CASP10, CASP2, CBS, CCDC81, CCN6, CD38, CDC20, CHI3L1, CIAO3, CLDN10, CLIC3, CLIC5, COCH, COL11A1, COMP, COPE, COXFA4L2, CP,
CSTA, CTBP2, CTSD, CYBB, CYP4B1, DCN, DCXR, DEPP1, DMAC2L, DNTT, DOK5, DPEP1, DYRK3, E2F2, EEF1B2, EIF2S3, EIF3G, EIF5A, ELP5, EMX2, ENG, ENPEP, EPB42, EPYC, ESM1,
ESR1, ETFB, FAM107A, FDPS, FGB, FGF9, FMO1, FOLR1, FOXO1, FTH1, GAS1, GAS6, GCH1, GJA1, GMPR, GNG7, GPD1L, GPR137B, GPR17, GPX3, GPX7, GRB7, GSTO1, GSTP1, GUK1,
GYPA, GYPC, HAPLN1, HAS2, HAX1, HBD, HEATR1, HOXB2, HP, HSPB1, ID3, ID4, IFITM2, IFITM3, IGFBP2, IGLL1, IL1A, INAVA, INHBA, IRF7, ISYNA1, ITGB4, IVNS1ABP, KIFAP3, KLF2,
KLF5, KLK10, KLK11, KLK5, KLK6, KLK7, KLK8, KLRK1, KRT14, KRT15, KRT17, KRT19, KRT5, KRT6A, LCN2, LRRC15, LRRC17, LTBP3, MAGT1, MDK, METRN, MIA, MIF, MME, MRPS16,
MSLN, MSMO1, MUC16, MYH10, NDUFB7, NELFE, NOSIP, NPIPB3, NR0B1, NT5E, NUTF2, OFD1, OLFML3, OXTR, PAEP, PCCB, PCK1, PCSK1N, PDGFRA, PDZK1, PDZK1IP1, PELI1, PF4, PHF11, PHGDH,
PHLDA2, PINLYP, PPBP, PRELP, PRKD1, PRMT1, PRSS21, PRTN3, PSMD13, PSMF1, PTN, PTX3, PUF60, QRSL1, RAD23A, RBP4, RFNG, RGCC, RGS4, RHOC, RPS5, S100A2, SCGB1D2, SCGB2A1, SCNN1A,
SCRG1, SEMA5A, SERPINA1, SERPINA3, SERPINB5, SERPINB9, SIRT3, SIRT5, SLC1A5, SLC67A1, SLC6A8, SLIT3, SLPI, SMC1A, SNCA, SOX17, SPON1, SPRED2, SPTA1, SRPX, STEAP1, TBX2, TCL1A, TFR2, THBS2,
TM4SF4, TNFAIP6, TP53I3, TPM2, TRAP1, TTYH1, TUBB2A, TUBB2B, TWIST1, UBA1, UBE2M, UCHL1, UFM1, UROD, UROS, VEGFA, VPREB1, WT1, ZBED2, ZFP36L1, ZNF331
